Organism: Homo sapiens
Source: Enrichr library LINCS L1000 Chem Pert
Set type: genes differentially expressed after treatment with a drug or compound
Resource: https://clue.io/

Up-regulated or higher (56):
- ACTB (actin beta)
- ACTL8 (actin like 8)
- ADAMTS7 (ADAM metallopeptidase with thrombospondin type 1 motif 7)
- AKIRIN2-AS1
- APIP (APAF1 interacting protein)
- APOE (apolipoprotein E)
- ARHGAP28 (Rho GTPase activating protein 28)
- ARID5B (AT-rich interaction domain 5B)
- ART1 (ADP-ribosyltransferase 1)
- ASIC2 (acid sensing ion channel subunit 2)
- BAIAP2 (BAR/IMD domain containing adaptor protein 2)
- BLNK (B cell linker)
- BLOC1S1 (biogenesis of lysosomal organelles complex 1 subunit 1)
- C2orf42 (chromosome 2 open reading frame 42)
- CA12 (carbonic anhydrase 12)
- CACNB1 (calcium voltage-gated channel auxiliary subunit beta 1)
- CACYBP (calcyclin binding protein)
- CALD1 (caldesmon 1)
- CALU (calumenin)
- CASP10 (caspase 10)
- CASP6 (caspase 6)
- CBFA2T2 (CBFA2/RUNX1 partner transcriptional co-repressor 2)
- CCHCR1 (coiled-coil alpha-helical rod protein 1)
- CCNA2 (cyclin A2)
- CCNH (cyclin H)
- CDHR1 (cadherin related family member 1)
- CERS4 (ceramide synthase 4)
- CFAP298 (cilia and flagella associated protein 298)
- CGGBP1 (CGG triplet repeat binding protein 1)
- CLCN7 (Cl-/H+ antiporter 7)
- CLPX (caseinolytic mitochondrial matrix peptidase chaperone subunit X)
- CPS1 (carbamoyl-phosphate synthase 1)
- CTDSP2 (CTD small phosphatase 2)
- CYP46A1 (cytochrome P450 family 46 subfamily A member 1)
- DLGAP4 (DLG associated protein 4)
- DSG2 (desmoglein 2)
- EDEM2 (ER degradation enhancing alpha-mannosidase like protein 2)
- EP400 (E1A binding protein p400)
- GAR1 (GAR1 ribonucleoprotein)
- GLP1R (glucagon like peptide 1 receptor)
- GPAA1 (glycosylphosphatidylinositol anchor attachment 1)
- GREM2 (gremlin 2, DAN family BMP antagonist)
- HESX1 (HESX homeobox 1)
- ITPR1 (inositol 1,4,5-trisphosphate receptor type 1)
- JUN (Jun proto-oncogene, AP-1 transcription factor subunit)
- NAXD (NAD(P)HX dehydratase)
- NIPSNAP1 (nipsnap homolog 1)
- NMT1 (N-myristoyltransferase 1)
- NOTCH1 (notch receptor 1)
- RAP1GAP (RAP1 GTPase activating protein)
- REG1CP (regenerating family member 1 gamma, pseudogene)
- SGF29 (SAGA complex associated factor 29)
- SORBS3 (sorbin and SH3 domain containing 3)
- STX1A (syntaxin 1A)
- SYK (spleen associated tyrosine kinase)
- XBP1 (X-box binding protein 1)

Down-regulated or lower (33):
APOOL, ARHGAP19, BDH2, BRD3OS, BTF3P11, C6orf62, CACNB2, CANT1, CNMD, EPHX2, GABPB1, GFRA3, HTR2C, HTR3A, ICAM3, IGFALS, IL12A, ITGA2, KRT6A, MARS1, MCM5, NOX1, PARM1, PKLR, POU4F2,
PPP2R5B, PPP2R5D, RAI14, RGS10, TEDC2, TLE6, TM2D3, ZNF148

Gene list: CPC008 VCAP 6H-wortmannin-10.0
